# gramine-4118

Organism: Homo sapiens
Source: Harmonizome dataset CMAP Signatures of Differentially Expressed Genes for Small Molecules
Set type: small molecule perturbation
Association: gene-small molecule associations by differential expression of gene following small molecule perturbation
Measurement: gene expression by microarray

Increased expression (100):
- ADAM22 (ADAM metallopeptidase domain 22)
- ADCK2 (aarF domain containing kinase 2)
- AGT (angiotensinogen)
- ALDOB (aldolase, fructose-bisphosphate B)
- AMPD3 (adenosine monophosphate deaminase 3)
- ARG1 (arginase 1)
- ARHGEF38 (Rho guanine nucleotide exchange factor 38)
- B3GALT2 (beta-1,3-galactosyltransferase 2)
- BIRC3 (baculoviral IAP repeat containing 3)
- BTF3P11 (basic transcription factor 3 pseudogene 11)
- CALD1 (caldesmon 1)
- CD8A (CD8 subunit alpha)
- CEACAM7 (CEA cell adhesion molecule 7)
- CHRNB2 (cholinergic receptor nicotinic beta 2 subunit)
- CLCN6 (Cl-/H+ antiporter 6)
- CLDN17 (claudin 17)
- COL4A4 (collagen type IV alpha 4 chain)
- CPN2 (carboxypeptidase N subunit 2)
- CRNN (cornulin)
- CSHL1 (chorionic somatomammotropin hormone like 1)
- CXCL8 (C-X-C motif chemokine ligand 8)
- CYP1A1 (cytochrome P450 family 1 subfamily A member 1)
- CYP1B1 (cytochrome P450 family 1 subfamily B member 1)
- DDX3X (DEAD-box helicase 3 X-linked)
- DTX2 (deltex E3 ubiquitin ligase 2)
- DYRK1A (dual specificity tyrosine phosphorylation regulated kinase 1A)
- FBXO40 (F-box protein 40)
- FLT4 (fms related receptor tyrosine kinase 4)
- FST (follistatin)
- GARNL3 (GTPase activating Rap/RanGAP domain like 3)
- GSTM5 (glutathione S-transferase mu 5)
- HTR2C (5-hydroxytryptamine receptor 2C)
- IL1RN (interleukin 1 receptor antagonist)
- KIAA0319L (KIAA0319 like)
- LILRB3 (leukocyte immunoglobulin like receptor B3)
- LLGL1 (LLGL scribble cell polarity complex component 1)
- LLPH (LLP homolog, long-term synaptic facilitation factor)
- LOXL3 (lysyl oxidase like 3)
- LPCAT4 (lysophosphatidylcholine acyltransferase 4)
- LRRC20 (leucine rich repeat containing 20)
- MAST3 (microtubule associated serine/threonine kinase 3)
- MECOM (MDS1 and EVI1 complex locus)
- MED25 (mediator complex subunit 25)
- MTSS2 (MTSS I-BAR domain containing 2)
- MUC3B (mucin 3B, cell surface associated)
- MYCNOS (MYCN opposite strand)
- NF1 (neurofibromin 1)
- NF2 (NF2, moesin-ezrin-radixin like (MERLIN) tumor suppressor)
- NFATC1 (nuclear factor of activated T cells 1)
- NOL10 (nucleolar protein 10)
- OR2F1 (olfactory receptor family 2 subfamily F member 1)
- PDE6B (phosphodiesterase 6B)
- PDLIM5 (PDZ and LIM domain 5)
- PDPN (podoplanin)
- PIP (prolactin induced protein)
- PPP2R1B (protein phosphatase 2 scaffold subunit Abeta)
- PTGER3 (prostaglandin E receptor 3)
- PTPN22 (protein tyrosine phosphatase non-receptor type 22)
- PXN (paxillin)
- RAB11FIP3 (RAB11 family interacting protein 3)
- RAB3A (RAB3A, member RAS oncogene family)
- RASA3 (RAS p21 protein activator 3)
- RBMS2 (RNA binding motif single stranded interacting protein 2)
- RGCC (regulator of cell cycle)
- S100A7 (S100 calcium binding protein A7)
- S100A8 (S100 calcium binding protein A8)
- SAFB2 (scaffold attachment factor B2)
- SAYSD1 (SAYSVFN motif domain containing 1)
- SEMA5A (semaphorin 5A)
- SEMA6B (semaphorin 6B)
- SH3BP2 (SH3 domain binding protein 2)
- SIT1 (signaling threshold regulating transmembrane adaptor 1)
- SLC35E2A (solute carrier family 35 member E2A (pseudogene))
- SLC6A20 (solute carrier family 6 member 20)
- SLC7A8 (solute carrier family 7 member 8)
- SNCA (synuclein alpha)
- SORBS1 (sorbin and SH3 domain containing 1)
- SPAG8 (sperm associated antigen 8)
- SPATA1 (spermatogenesis associated 1)
- SPOCK3 (SPARC (osteonectin), cwcv and kazal like domains proteoglycan 3)
- SPRR2B (small proline rich protein 2B)
- STIM1 (stromal interaction molecule 1)
- SYT5 (synaptotagmin 5)
- TCF3 (transcription factor 3)
- TCHH (trichohyalin)
- TDRD3 (tudor domain containing 3)
- TEF (TEF transcription factor, PAR bZIP family member)
- THNSL2 (threonine synthase like 2)
- TMPRSS15 (transmembrane serine protease 15)
- TP53I11 (tumor protein p53 inducible protein 11)
- TRIM3 (tripartite motif containing 3)
- TRMT44 (tRNA methyltransferase 44 homolog)
- TRPC1 (transient receptor potential cation channel subfamily C member 1)
- TSBP1 (testis expressed basic protein 1)
- TTC39A (tetratricopeptide repeat domain 39A)
- UBXN1 (UBX domain protein 1)
- UGT2B17 (UDP glucuronosyltransferase family 2 member B17)
- VTCN1 (V-set domain containing T cell activation inhibitor 1)
- WSCD1 (WSC domain sialate O sulfotransferase 1)
- ZNF235 (zinc finger protein 235)

Decreased expression (99):
- ABLIM3 (actin binding LIM protein family member 3)
- ADGRG2 (adhesion G protein-coupled receptor G2)
- ALPK1 (alpha kinase 1)
- ALS2CL (ALS2 C-terminal like)
- ANXA2P3 (annexin A2 pseudogene 3)
- ARHGDIG (Rho GDP dissociation inhibitor gamma)
- ARMC7 (armadillo repeat containing 7)
- ATG16L1 (autophagy related 16 like 1)
- ATP8B2 (ATPase phospholipid transporting 8B2)
- BAHCC1 (BAH domain and coiled-coil containing 1)
- BRINP2 (BMP/retinoic acid inducible neural specific 2)
- CATSPERZ (catsper channel auxiliary subunit zeta)
- CCDC69 (coiled-coil domain containing 69)
- CCNO (cyclin O)
- CCP110 (centriolar coiled-coil protein 110)
- CD82 (CD82 molecule)
- CES3 (carboxylesterase 3)
- CYP26A1 (cytochrome P450 family 26 subfamily A member 1)
- DDX31 (DEAD-box helicase 31)
- DNAJA4 (DnaJ heat shock protein family (Hsp40) member A4)
- DNAJC17 (DnaJ heat shock protein family (Hsp40) member C17)
- DNAL4 (dynein axonemal light chain 4)
- DSCAM (DS cell adhesion molecule)
- DUSP2 (dual specificity phosphatase 2)
- EHMT1 (euchromatic histone lysine methyltransferase 1)
- EIF2S3 (eukaryotic translation initiation factor 2 subunit gamma)
- ENTPD7 (ectonucleoside triphosphate diphosphohydrolase 7)
- FAM30A (family with sequence similarity 30 member A)
- FANCE (FA complementation group E)
- FKBP10 (FKBP prolyl isomerase 10)
- GINS4 (GINS complex subunit 4)
- GNG13 (G protein subunit gamma 13)
- GTF2A1 (general transcription factor IIA subunit 1)
- GTF2H3 (general transcription factor IIH subunit 3)
- GUSBP3 (GUSB pseudogene 3)
- H4C4 (H4 clustered histone 4)
- HDAC11 (histone deacetylase 11)
- HLA-DRB1 (major histocompatibility complex, class II, DR beta 1)
- HOXC10 (homeobox C10)
- HS3ST3A1 (heparan sulfate-glucosamine 3-sulfotransferase 3A1)
- IDI2-AS1 (IDI2 antisense RNA 1)
- ISG15 (ISG15 ubiquitin like modifier)
- KCNS1 (potassium voltage-gated channel modifier subfamily S member 1)
- LIN7A (lin-7 cell polarity scaffold A)
- LINC03124 (long independently transcribed non-coding RNA 3124)
- LRCH1 (leucine rich repeats and calponin homology domain containing 1)
- MDM4 (MDM4 regulator of p53)
- MPP3 (MAGUK p55 scaffold protein 3)
- NEAT1 (nuclear paraspeckle assembly transcript 1)
- NIPAL2 (NIPA like domain containing 2)
- NPFFR1 (neuropeptide FF receptor 1)
- NXPE3 (neurexophilin and PC-esterase domain family member 3)
- OAS3 (2'-5'-oligoadenylate synthetase 3)
- OSGIN1 (oxidative stress induced growth inhibitor 1)
- PADI1 (peptidyl arginine deiminase 1)
- PCDHA6 (protocadherin alpha 6)
- PLEKHB1 (pleckstrin homology domain containing B1)
- PLPPR1 (phospholipid phosphatase related 1)
- PRRG4 (proline rich and Gla domain 4)
- PSD4 (pleckstrin and Sec7 domain containing 4)
- R3HCC1L (R3H domain and coiled-coil containing 1 like)
- RAB11FIP5 (RAB11 family interacting protein 5)
- RALGPS2 (Ral GEF with PH domain and SH3 binding motif 2)
- REEP4 (receptor accessory protein 4)
- RFTN1 (raftlin, lipid raft linker 1)
- RGL1 (ral guanine nucleotide dissociation stimulator like 1)
- RNF122 (ring finger protein 122)
- RNF19A (ring finger protein 19A, RBR E3 ubiquitin protein ligase)
- RNF31 (ring finger protein 31)
- RPL10L (ribosomal protein L10 like)
- S100A4 (S100 calcium binding protein A4)
- S100A6 (S100 calcium binding protein A6)
- SCN1B (sodium voltage-gated channel beta subunit 1)
- SLC12A9 (solute carrier family 12 member 9)
- SLC25A23 (solute carrier family 25 member 23)
- SP1 (Sp1 transcription factor)
- TACC3 (transforming acidic coiled-coil containing protein 3)
- TAOK1 (TAO kinase 1)
- TENT5C (terminal nucleotidyltransferase 5C)
- TEP1 (telomerase associated protein 1)
- TFF2 (trefoil factor 2)
- TIMM50 (translocase of inner mitochondrial membrane 50)
- TMEM242 (transmembrane protein 242)
- TOM1 (target of myb1 membrane trafficking protein)
- TRIM16 (tripartite motif containing 16)
- TRIP10 (thyroid hormone receptor interactor 10)
- ULBP2 (UL16 binding protein 2)
- UNC119 (unc-119 lipid binding chaperone)
- UPK2 (uroplakin 2)
- WDR25 (WD repeat domain 25)
- WDR76 (WD repeat domain 76)
- XPNPEP3 (X-prolyl aminopeptidase 3)
- XRCC2 (X-ray repair cross complementing 2)
- XYLT2 (xylosyltransferase 2)
- ZBTB22 (zinc finger and BTB domain containing 22)
- ZCWPW1 (zinc finger CW-type and PWWP domain containing 1)
- ZNF16 (zinc finger protein 16)
- ZNF611 (zinc finger protein 611)
- ZNF652 (zinc finger protein 652)
